Irinotecan (hydrochloride)_PANC-1
Homo sapiens, Harmonizome dataset Tahoe Therapeutics Tahoe 100M Perturbation Atlas

Irinotecan (hydrochloride) perturbation in PANC-1 cell line (Tahoe Therapeutics)

Set type: drug perturbation
Association: gene-drug perturbation associations by differential expression of gene following drug perturbation
Measurement: gene expression by RNA-seq

Increased expression (100):
KCNMA1, SUPT5H, RPS16, SMAD3, TRIO, SDK1, SEPTIN9, SBF2, SRRM2, ZCCHC7, ATXN1, ZNF292, AKT2, CDK19, EEF1A1, MYH9, ACTG1, ANKRD11, EEPD1, PTMA, UACA, TNS3, FBL, MED13L, OGA,
PGK1, CRIM1, PRELID2, SFTPA2, FMNL2, UTRN, PTK2, NFIA, AGAP1, FLNB, NPM1, IGF1R, SLC35F3, PLEC, CTBP2, TRERF1, AKAP13, HPCAL1, PTPRJ, P4HA1, RPS3, LUC7L3, RPL11, NCOR2, COL18A1,
AFAP1, PCBP2, ADM, ARID1B, GSE1, PDE10A, SMYD3, ESYT2, DST, RERE, RPS12, MATR3, AFDN, MBNL2, ERGIC1, NAV2, ZFAND3, BIRC6, RAD51B, HIVEP3, TBC1D5, XPO1, EIF4B, LPP, TPD52,
PDE3B, ARHGAP26, SERPINE1, YEATS2, NACA, GARS1, STEAP3, PPP6R3, MLLT10, ZNF780B, KCNQ5, TNRC6A, PHF21A, SAMD4B, NR6A1, ASAP2, LRRFIP1, SMG1, GNPDA1, ZNF638, ZMIZ1, VEGFA, ZNF148, FOXJ3, HSPG2

Decreased expression (100):
- VCL (vinculin)
- HSPA5 (heat shock protein family A (Hsp70) member 5)
- HSP90B1 (heat shock protein 90 beta family member 1)
- GAPDH (glyceraldehyde-3-phosphate dehydrogenase)
- CD44 (CD44 molecule (IN blood group))
- TM4SF1 (transmembrane 4 L six family member 1)
- AKAP12 (A-kinase anchoring protein 12)
- MT2A (metallothionein 2A)
- VIM (vimentin)
- ITGA2 (integrin subunit alpha 2)
- ITGB1 (integrin subunit beta 1)
- SLC4A7 (solute carrier family 4 member 7)
- PITPNC1 (phosphatidylinositol transfer protein cytoplasmic 1)
- WWTR1 (WW domain containing transcription regulator 1)
- FOSL1 (FOS like 1, AP-1 transcription factor subunit)
- SPRED2 (sprouty related EVH1 domain containing 2)
- OSMR (oncostatin M receptor)
- PHLDA1 (pleckstrin homology like domain family A member 1)
- ELL2 (elongation factor for RNA polymerase II 2)
- BMAL2 (basic helix-loop-helix ARNT like 2)
- RAP1B (RAP1B, member of RAS oncogene family)
- TMSB10 (thymosin beta 10)
- SEMA4B (semaphorin 4B)
- NCEH1 (neutral cholesterol ester hydrolase 1)
- NT5E (5'-nucleotidase ecto)
- GCNT2 (glucosaminyl (N-acetyl) transferase 2 (I blood group))
- EGR1 (early growth response 1)
- VMP1 (vacuole membrane protein 1)
- BIRC3 (baculoviral IAP repeat containing 3)
- CANX (calnexin)
- RTN4 (reticulon 4)
- MCL1 (MCL1 apoptosis regulator, BCL2 family member)
- ANGPTL4 (angiopoietin like 4)
- CDCP1 (CUB domain containing protein 1)
- IPO7 (importin 7)
- SLC38A2 (solute carrier family 38 member 2)
- ICAM1 (intercellular adhesion molecule 1)
- ARL6IP1 (ARL6 interacting reticulophagy regulator 1)
- MORF4L2 (mortality factor 4 like 2)
- IL6ST (interleukin 6 cytokine family signal transducer)
- KLF6 (KLF transcription factor 6)
- FAM3C (FAM3 metabolism regulating signaling molecule C)
- ITGB5 (integrin subunit beta 5)
- IER3 (immediate early response 3)
- FHL2 (four and a half LIM domains 2)
- HSP90AA1 (heat shock protein 90 alpha family class A member 1)
- FBXO11 (F-box protein 11)
- NPC1 (NPC intracellular cholesterol transporter 1)
- RAB7A (RAB7A, member RAS oncogene family)
- ITGAV (integrin subunit alpha V)
- NABP1 (nucleic acid binding protein 1)
- MYO1E (myosin IE)
- FTL (ferritin light chain)
- EPAS1 (endothelial PAS domain protein 1)
- FTH1 (ferritin heavy chain 1)
- LOC102724023 (glutamine amidotransferase class 1 domain containing 3B)
- ITGA3 (integrin subunit alpha 3)
- STK17A (serine/threonine kinase 17a)
- ARHGAP29 (Rho GTPase activating protein 29)
- RPLP1 (ribosomal protein lateral stalk subunit P1)
- SQSTM1 (sequestosome 1)
- GNB1 (G protein subunit beta 1)
- ZSWIM6 (zinc finger SWIM-type containing 6)
- MAP1B (microtubule associated protein 1B)
- COXFA4L3 (cytochrome c oxidase associated subunit FA4L3)
- SETX (senataxin)
- F2RL1 (F2R like trypsin receptor 1)
- CCND1 (cyclin D1)
- DNMBP (dynamin binding protein)
- SMURF2 (SMAD specific E3 ubiquitin protein ligase 2)
- INTS6 (integrator complex subunit 6)
- TPM1 (tropomyosin 1)
- MOSMO (modulator of smoothened)
- VDAC1 (voltage dependent anion channel 1)
- CAV1 (caveolin 1)
- AP2B1 (adaptor related protein complex 2 subunit beta 1)
- PLEKHG2 (pleckstrin homology and RhoGEF domain containing G2)
- ARPC2 (actin related protein 2/3 complex subunit 2)
- BIRC2 (baculoviral IAP repeat containing 2)
- SPRY4 (sprouty RTK signaling antagonist 4)
- STAT1 (signal transducer and activator of transcription 1)
- CSNK1A1 (casein kinase 1 alpha 1)
- CRK (CRK proto-oncogene, adaptor protein)
- KPNA4 (karyopherin subunit alpha 4)
- MAGT1 (magnesium transporter 1)
- MED29 (mediator complex subunit 29)
- TFPI (tissue factor pathway inhibitor)
- IFITM3 (interferon induced transmembrane protein 3)
- IL13RA1 (interleukin 13 receptor subunit alpha 1)
- S100A10 (S100 calcium binding protein A10)
- EIF4G2 (eukaryotic translation initiation factor 4 gamma 2)
- NUP98 (nucleoporin 98 and 96 precursor)
- ATP2A2 (ATPase sarcoplasmic/endoplasmic reticulum Ca2+ transporting 2)
- MSRB3 (methionine sulfoxide reductase B3)
- FRMD6 (FERM domain containing 6)
- SEC14L1 (SEC14 like lipid binding 1)
- TMEM41B (transmembrane protein 41B)
- NFAT5 (nuclear factor of activated T cells 5)
- YWHAB (tyrosine 3-monooxygenase/tryptophan 5-monooxygenase activation protein beta)
- ABL2 (ABL proto-oncogene 2, non-receptor tyrosine kinase)
